Organism: Homo sapiens
Source: Enrichr library HDSigDB Human 2021
Set type: gene signatures collected for Huntington's disease research
Resource: https://www.hdinhd.org/

Genes (185):
ABI3BP, ACSS3, ANKRD44, ANO6, ANTXR2, AP1S2, ARHGAP18, ARHGAP42, ARHGAP5, ARHGEF26, ARRB1, ARRDC3, ARRDC4, ASXL1, B3GNT5, BBX, BCL6, BDH2, BMP2K, BMPR1B, BOC, C1QC, CAPS2, CD109, CD36,
CDK5RAP2, CFAP126, CFAP300, CFAP43, CFAP70, CFLAR, CGNL1, CHST5, CHST6, CIMAP1B, CNIH4, COL27A1, CORO1C, COTL1, CP, CRB1, CRISPLD1, CYBRD1, DAAM1, DDR2, DIPK2A, DLL1, DNAH5, DNAI4, DNALI1,
DOCK5, DOCK9, DRC11, DTNA, DTX3L, DYNLRB2, EFHB, ELL2, ENAH, ERBIN, ETS1, F11R, FAM107B, FAM81B, FDFT1, FIGN, FKBP5, FRMD6, GAB1, GABRG1, GALNT15, GAREM1, GBP1, GBP2, GBP3,
GFAP, GLIS3, GNA13, GNB4, GOLIM4, GOPC, GRAMD2B, HIPK2, HSPB8, HSPD1, IFNGR1, IGDCC4, IKZF2, IL17RD, IL6R, IRAG1, IRF2BP2, ITGB8, ITPKB, ITPRIPL2, KAT2B, KAT6A, KCTD15, KLF6, KLHL24,
KLHL5, LATS2, LIFR, LIX1, LPP, LRP2, LTN1, MAML2, MAN2A1, MAP3K20, MAP4K4, MS4A7, MSI2, MTUS1, NADK2, NEAT1, NEBL, NFIA, NFIB, NFIX, NPAS3, NPHP3, NPL, NUDT16, OMA1,
OSBPL11, OSMR, PAPLN, PAX6, PDK4, PHACTR2, PHYHD1, PMP2, POGK, PPP4R2, PRDM16, PRRX1, PTGR2, PTPN13, QKI, RAB23, RASSF4, RASSF8, RBMS3, RELL1, RFTN2, RFX4, RHOBTB3, RNF135, RNF182,
RNF19A, SALL1, SAV1, SCAF11, SFRP2, SGMS2, SLC14A1, SLC16A9, SLC44A1, SLC7A2, SMAD1, SMAD5, SMAD9, SOCS3, SOWAHC, SPATA18, SPX, SQSTM1, STON2, SYNPO2, SYTL4, TCF4, TGFB2, TGFBR3, TMCC3,
TP53INP1, TRIM56, TRMT13, TRPS1, UBE2D3, USP53, VANGL2, WLS, YAP1, ZMAT1

Gene list: Genes Up-Regulated In HD Markers In Human Caudate Nucleus (HG-U133A) E-AFMX-6
Study: E-AFMX-6
